Set: FGFR3 knockdown 96h MCF7
Species: Homo sapiens
Database: Enrichr library L1000 Kinase and GPCR Perturbations
Set type: genes differentially expressed after knockdown, knockout, mutation or overexpression of the named gene
Resource: https://clue.io/

Up-regulated or higher (300):
AAK1, ACOXL, ACTG1, ACVRL1, ADAMTS8, ADCYAP1R1, AGFG2, ALKBH4, ALLC, AMACR, AMBRA1, AP3B1, APEX2, ARFGAP2, ARHGAP28, ARHGEF11, ARMH3, ARPC3, ASIC3, ASTN2, ATF7, ATN1, ATP2B3, ATPAF2, ATXN2L,
BCL7B, BIN3-IT1, C22orf31, C5AR2, CADPS, CALM2, CAMKMT, CASP10, CBX4, CBX8, CC2D1A, CCDC22, CCDC25, CCDC30, CCDC82, CCN4, CCR4, CCT8L2, CD248, CD4, CDC14A, CDH15, CERNA1, CHRNA1, CHRNA6,
CHRNB3, CHRNB4, CHRND, CLCN6, CMKLR1, CNOT4, CNPPD1, CNR1, CNTN6, CREB3L1, CRYBG2, CSRNP3, CYP2U1, DCAF8, DCTN1, DEDD, DLGAP1, DOCK9, DOP1B, DSTYK, EDA, EFNB1, ELL, EPB41L1, EPOR,
ERC1, ESRRA, ESRRB, EXTL3, FAM13C, FARSA, FBXL7, FERRY3, FHIT, FKRP, FLJ20712, FN3K, G6PC3, GAB1, GDAP1, GFRA3, GGTLC1, GIPR, GLP2R, GNAT3, GPR137, GRIN2C, GRM5, GRM7, GTPBP1,
GUCY1A2, H2BC13, HERC3, HERC4, HESX1, HIP1, HLA-DRB4, HLX, HMGB1, HRH2, HSD17B14, IGSF9B, IL36R, IMPG1, INPP4A, INSRR, ITIH4, KANSL1L, KCND1, KCND3, KCNH4, KCNQ4, KIAA1614, KIF17, KLHL12,
KLHL29, KNL1, KPNA1, KPNA5, LAMA2, LATS1, LDHAL6B, LINC01963, LOC100127886, LOC729164, LSAMP, LY6G6E, MAGIX, MAML3, MAP1A, MAP2K7, MAPK8IP2, MAU2, MBL1P, MCCC1, MCM3AP, MCPH1, MEAK7, MECR, MED25,
MEF2D, MEOX2, MINK1, MKRN3, MLF2, MMP16, MMP19, MSC, MTHFSD, MTUS2, MYF5, MYOD1, NAG18, NCAM1, NCLN, NELFA, NEU2, NEUROD4, NFATC4, NKIRAS2, NOL12, NOVA2, NOX3, NPVF, NUDT7,
OCRL, OPN1SW, OPRM1, OR1E1, OR2F2, OR2J2, OR2J3, OR3A1, OR7A5, PCDH11X, PCNX2, PDE7B, PEF1, PHF24, PIK3R2, PITPNM3, PIWIL2, PKNOX1, PLD2, PLPPR2, PLSCR2, PMFBP1, POFUT1, PPEF2, PPFIA3,
PPP2R2B, PQBP1, PRDM2, PRDM5, PREP, PREX2, PRKACA, PRKCG, PRO2964, PRPH2, PRSS23, PRX, PSEN2, PTPN18, PTPRJ, PURG, R3HCC1L, RAB30, RAB3A, RAB40A, RAB7A, RAPSN, RARS2, RBMY2FP, RFX1,
RGR, RGS12, RIMS2, RNF167, RNF208, RNF6, RPL18, RPL7, RPS2, RPS28, RPS2P45, SAMD14, SCN2B, SCN8A, SCTR, SDK2, SERGEF, SH3PXD2A, SHOX, SIRT6, SLC68A1, SMAD9, SMG6, SNHG3, SOCS3,
SP3P, SPATA2, SPR, SSNA1, SSTR3, STRN4, STX6, SYN3, TAAR5, TAF9B, TAS2R13, TBX2, TBX4, TEX28, THRA, TLL2, TMOD2, TNKS, TNPO2, TNR, TPT1, TRIM3, TRMT44, TRPC2, TRPC5,
TSBP1, TSHZ2, TUBA1B, UBOX5, URB1, USP12, USP2, USP53, VDAC1, WIZ, YTHDC2, YTHDF2, ZBTB33, ZBTB7A, ZHX3, ZKSCAN8, ZNF10, ZNF132, ZNF225, ZNF287, ZNF304, ZNF41, ZNF460, ZNF550, ZNF787

Down-regulated or lower (300):
LOC729799, GAN, KPLCE, CBL, DLEC1, CDH9, DPY19L2P2, EFR3B, RAB27B, NPHP4, ANKS1B, KIF24, PRAMEF11, GML, TLK1, TRIM15, CNGB3, MTMR10, CCNK, GARNL3, TEX13A, RPL11, DNAH17, ELOA2, MAP7D3,
ZNF236, MRPS18C, OPRK1, DUS4L, YY1, SPAG6, ANKRD36BP2, USP49, CTAGE11P, SOX14, LINC00474, CTCF, GABRR2, ZKSCAN3, IL17A, DGCR11, NKX2-8, MELTF, SLC25A16, PBRM1, RFX3, ZNF484, ZNF234, IFNA21, CRYBB2,
TEX13B, CDADC1, PCDHGB6, PCDHGA1, BAG3, PPP1R3A, LOC80054, SIRT7, CHRNE, AKIRIN2-AS1, KIR2DL1, ZNF276, HOXB8, CUBN, NXF2, OR2S2, EIF2B1, RRAGA, PITX3, H1-1, YIPF4, MLLT10, TAL1, BTNL2, DENND6B,
CNGA1, JAK3, COG5, LOC79015, RPS3A, ULK4, MXD3, TAAR3P, CCL25, PPY, KRI1, GUCA1B, RBMS2, FBXO21, CCDC33, GPATCH2L, PCDHB6, FLJ11292, GRK2, PFKFB4, RRH, RPL3, CEP131, HROB, WNT1,
CEP41, ATP8B3, CDHR2, EIF1B, HR44, RGS6, AMELX, HLA-DOA, CD58, DKFZP434A062, IFNA10, NCR1, SIRT5, CACNA1S, GOLGA6A, TIAL1, WNT6, DGCR6L, HBB, RPS16, ABCA4, LHCGR, HOXA2, GRM2, FGF23,
HEMK1, TBL1Y, IL9R, FAM153A, FAM182B, BTG4, NAGLU, ADAM5, HYDIN, BMP8A, SMIM2, DDX24, FOXN3-AS2, KRTAP9-9, NRL, TBC1D1, CASS4, KRT38, IFNA4, HTR6, THPO, KRT35, NRAP, CCNI, HECW1,
TCP11, BTC, DPY19L1, PDPK1, SNTB2, GUCY1B2, IFNW1, ADAMTS20, SYPL1, OR2H2, CGGBP1, HAUS5, GPATCH1, LOC100130354, DUX4L8, PRPF18, OGFOD2, SLC22A6, PMCHL1, ADRA1A, HTR3B, TSPY1, VAMP7, CABP5, LUZP4,
REST, PTGDR2, GPR173, SMAD4, MIA2, LOC100130741, PCDHA2, EML2, ZIC4, ELAC1, ZNF335, VENTXP1, CXCR6, PRY, GPR50, IFNA6, KIR2DS3, GAS8-AS1, PDAP1, EVI5, JHY, CFAP74, CSNK1G1, PSMD9, OR7A10,
GGTLC2, SLC5A2, ENTPD2, PACC1, TTTY2, BMP8B, SLC34A1, TP53AIP1, GLRA1, KRTAP1-3, TP53BP1, SPAM1, TRIP4, FRS3, MYO7B, GTPBP10, IFNA7, PRAMEF12, P2RY4, PDE11A, ATP6V0A2, HCRT, SCAND2P, XIST, CTRC,
RTEL1, CCZ1, KHDRBS2, COL4A3, NECAB2, SH3GL3, HCG9, SLC5A4, CCAR2, HOXD12, S100A5, MYO3A, AMELY, GSN-AS1, LMAN1L, PTGER3, BLZF1, RUNX2, IL5RA, CHST4, EEF1B2, FOXE3, KRT85, GLRA2, LCAT,
CATR1, KIAA0509, DELEC1, ADTRP, KYAT1, KRTAP4-7, TUBAL3, ATXN7L1, ADAM20, KIAA0319, FBXW10B, DDR1-DT, USH2A, HCRTR2, H2AC15, LPAL2, CDY1, MASP1, HTR1A, POLG, DYM, PCDHB1, KRT83, TIMELESS, STAMBPL1,
OR12D3, IFNA2, PRDM9, RSPH14, DRC3, RNF186, LOC100130331, KIR2DS1, NPRL2, CNGB1, LOC100507284, ATMIN, PAX4, WNT8B, S100A13, TIGD6, PIK3C2G, ULBP1, GP6, CENPO, IL11, MIP, SIX6, ACKR5, SCN5A
